Organism: Homo sapiens
Source: Harmonizome dataset NIBR DRUG-seq U2OS MoA Box Gene Expression Profiles
Set type: drug perturbation
Association: gene-drug perturbation associations by differential expression of gene following drug perturbation
Measurement: gene expression by RNA-seq

Increased expression (29):
GAPDH SELENOW RPL37A RPL28 NDUFA11 RPLP2 RPL18A EIF5AL1 COX8A RPL31 HMGA1 FAU THOC6 S100A2 SNRPB S100A6 RPS18 OAZ1 LSM7 MLF2 MYL7 MFAP2 PSMB6 DNAH17 UBC
DDIT4 TAGLN TRAP1 SNRPA

Decreased expression (20):
- NDUFAF8 (NADH:ubiquinone oxidoreductase complex assembly factor 8)
- PSMG4 (proteasome assembly chaperone 4)
- GNAS (GNAS complex locus)
- DNMT1 (DNA methyltransferase 1)
- SF1 (splicing factor 1)
- HNRNPAB (heterogeneous nuclear ribonucleoprotein A/B)
- NFKBIA (NFKB inhibitor alpha)
- SLC25A5 (solute carrier family 25 member 5)
- RPL23 (ribosomal protein L23)
- DHRS2 (dehydrogenase/reductase 2)
- TMEM98 (transmembrane protein 98)
- RPL12 (ribosomal protein L12)
- HNRNPD (heterogeneous nuclear ribonucleoprotein D)
- RXYLT1 (ribitol xylosyltransferase 1)
- NIP7 (nucleolar pre-rRNA processing protein NIP7)
- EEF1A1 (eukaryotic translation elongation factor 1 alpha 1)
- SELENOS (selenoprotein S)
- MTPN (myotrophin)
- ACTG1 (actin gamma 1)
- RTF2 (replication termination factor 2)

Set: BA-69-TQ80_0.01uM
Dose=0.01uM, Aeg-3482, Apoptosis Inhibitors;Heat Shock Protein 70 (hsp70) Inducers;Stress-Activated Protein (SAP/Jun) Kinase Inhibitors targeting HSPA1A (Novartis, 698112)
Link: https://pubchem.ncbi.nlm.nih.gov/compound/698112
